# Fumitremorgin C

Organism: Homo sapiens
Source: Harmonizome dataset DeepCoverMOA Drug Mechanisms of Action
Set type: drug perturbation
Association: gene-small molecule associations by differential expression of gene following small molecule perturbation
Measurement: protein expression by mass spectrometry

High expression (99):
EPHA4 PLA2G6 ELAPOR2 PAIP2 POLR1D SH3BGRL2 RAET1G REEP1 SYN2 MED8 ZNF57 TRIM15 MAP2 CYB5A AGFG2 ALDH8A1 PIP4P2 ABCC5 ARL13B PDE2A ANTXR1 RASSF3 TMSB10 SS18 PBX3
DPYSL2 CRYBG1 SNX24 ANKRD22 BRD3 SRGAP3 DUSP22 CREG1 PTPRU NUCB1 CYBRD1 GALNT3 ZNF624 ZSCAN25 NUDT6 RCBTB1 APBB1 HSBP1 SLC71A2 MYCBP NUCB2 CORO2B SDHAF3 FARP1 SNCA
FARP2 SEPTIN3 COBLL1 SIAE LINS1 PLPP3 FAM171A2 SRPX SUPT7L GON7 OTULINL ENPP1 MARK4 IFIH1 ZNRF2 PFN2 ABRAXAS1 DAB2 ZNF700 TMCC3 PRKCB PLEKHF2 GRAMD1A KIZ ATP6V1F
VMP1 SYT7 ZFP36 CDC26 PABIR1 CDC34 HLA-B MYORG MYZAP PLCL2 MIPOL1 DHRS2 INVS RAD52 PECR NARF BMP2K ADIRF RAMAC JPT1 PKHD1L1 CPEB4 CAPN6 HIPK2

Low expression (99):
- ANKRD24 (ankyrin repeat domain 24)
- ZG16B (zymogen granule protein 16B)
- DNAH1 (dynein axonemal heavy chain 1)
- NR1D2 (nuclear receptor subfamily 1 group D member 2)
- TTLL4 (tubulin tyrosine ligase like 4)
- PIP (prolactin induced protein)
- PTPN21 (protein tyrosine phosphatase non-receptor type 21)
- KMT2B (lysine methyltransferase 2B)
- PTPRB (protein tyrosine phosphatase receptor type B)
- GALNT5 (polypeptide N-acetylgalactosaminyltransferase 5)
- OMA1 (OMA1 zinc metallopeptidase)
- ELAC1 (elaC ribonuclease Z 1)
- SPAG17 (sperm associated antigen 17)
- CHKB (choline kinase beta)
- IP6K2 (inositol hexakisphosphate kinase 2)
- ZNF22 (zinc finger protein 22)
- NEK4 (NIMA related kinase 4)
- ANKRD26 (ankyrin repeat domain 26)
- SETD5 (SET domain containing 5)
- RBM48 (RNA binding motif protein 48)
- MKX (mohawk homeobox)
- RUNDC1 (RUN domain containing 1)
- MYBPC2 (myosin binding protein C2)
- BTBD1 (BTB domain containing 1)
- GJB3 (gap junction protein beta 3)
- GLMP (glycosylated lysosomal membrane protein)
- TMCO4 (transmembrane and coiled-coil domains 4)
- MAP3K20 (mitogen-activated protein kinase kinase kinase 20)
- ZNF766 (zinc finger protein 766)
- DOP1A (DOP1 leucine zipper like protein A)
- CDK18 (cyclin dependent kinase 18)
- BBS9 (Bardet-Biedl syndrome 9)
- SLC38A2 (solute carrier family 38 member 2)
- IGFBP6 (insulin like growth factor binding protein 6)
- CREBZF (CREB/ATF bZIP transcription factor)
- HSP90AA4P (heat shock protein 90 alpha family class A member 4, pseudogene)
- TLR3 (toll like receptor 3)
- TMEM64 (transmembrane protein 64)
- BCL7B (BAF chromatin remodeling complex subunit BCL7B)
- SPATA33 (spermatogenesis associated 33)
- SLC6A8 (solute carrier family 6 member 8)
- KITLG (KIT ligand)
- CDPF1 (cysteine rich DPF motif domain containing 1)
- ANKRD13D (ankyrin repeat domain 13D)
- ZNF195 (zinc finger protein 195)
- IQCE (IQ motif containing E)
- NLRP1 (NLR family pyrin domain containing 1)
- ATE1 (arginyltransferase 1)
- DDX60 (DExD/H-box helicase 60)
- CAV2 (caveolin 2)
- ID1 (inhibitor of DNA binding 1)
- MYO15A (myosin XVA)
- TRPM7 (transient receptor potential cation channel subfamily M member 7)
- PRMT6 (protein arginine methyltransferase 6)
- DUOX1 (dual oxidase 1)
- GTF3C6 (general transcription factor IIIC subunit 6)
- MRAS (muscle RAS oncogene homolog)
- CLN3 (CLN3 lysosomal/endosomal transmembrane protein, battenin)
- GNAI1 (G protein subunit alpha i1)
- SAMD12 (sterile alpha motif domain containing 12)
- FOXRED2 (FAD dependent oxidoreductase domain containing 2)
- FUNDC1 (FUN14 domain containing 1)
- ZBED5 (zinc finger BED-type containing 5)
- SCARA3 (scavenger receptor class A member 3)
- PLIN2 (perilipin 2)
- HIPK1 (homeodomain interacting protein kinase 1)
- RIOX1 (ribosomal oxygenase 1)
- TRAM2 (translocation associated membrane protein 2)
- TGIF1 (TGFB induced factor homeobox 1)
- ZNF749 (zinc finger protein 749)
- SON (SON DNA and RNA binding protein)
- MEST (mesoderm specific transcript)
- STEAP3 (STEAP3 metalloreductase)
- PCGF3 (polycomb group ring finger 3)
- TRIM7 (tripartite motif containing 7)
- ALDH3B1 (aldehyde dehydrogenase 3 family member B1)
- GPN3 (GPN-loop GTPase 3)
- CCNQ (cyclin Q)
- RBM42 (RNA binding motif protein 42)
- ANKRD2 (ankyrin repeat domain 2)
- CELSR1 (cadherin EGF LAG seven-pass G-type receptor 1)
- PRKX (protein kinase cAMP-dependent X-linked catalytic subunit)
- ELK1 (ETS transcription factor ELK1)
- PRKAG1 (protein kinase AMP-activated non-catalytic subunit gamma 1)
- HS6ST2 (heparan sulfate 6-O-sulfotransferase 2)
- LRRC7 (leucine rich repeat containing 7)
- RCHY1 (ring finger and CHY zinc finger domain containing 1)
- DOCK9 (dedicator of cytokinesis 9)
- FZR1 (fizzy and cell division cycle 20 related 1)
- TTN (titin)
- ACYP2 (acylphosphatase 2)
- CINP (cyclin dependent kinase 2 interacting protein)
- TADA2B (transcriptional adaptor 2B)
- AP1S2 (adaptor related protein complex 1 subunit sigma 2)
- TFCP2L1 (transcription factor CP2 like 1)
- PSEN2 (presenilin 2)
- MSANTD3 (Myb/SANT DNA binding domain containing 3)
- RNF149 (ring finger protein 149)
- BMAL1 (basic helix-loop-helix ARNT like 1)

Link: https://pubchem.ncbi.nlm.nih.gov/compound/403923
